CPC008 PC3 24H-ncgc00167098-01-10.0
Homo sapiens, Enrichr library LINCS L1000 Chem Pert

Set type: genes differentially expressed after treatment with a drug or compound
Resource: https://clue.io/

Up-regulated or higher (14):
- ANGEL2 (angel homolog 2)
- TMEM97 (transmembrane protein 97)
- ESR1 (estrogen receptor 1)
- HOXA11 (homeobox A11)
- ATP5F1D (ATP synthase F1 subunit delta)
- ANKRA2 (ankyrin repeat family A member 2)
- IDS (iduronate 2-sulfatase)
- ARIH1 (ariadne RBR E3 ubiquitin protein ligase 1)
- EMC7 (ER membrane protein complex subunit 7)
- PDE4DIP (phosphodiesterase 4D interacting protein)
- AHNAK (AHNAK nucleoprotein)
- ARIH2 (ariadne RBR E3 ubiquitin protein ligase 2)
- JPT2 (Jupiter microtubule associated homolog 2)
- CORO1A (coronin 1A)

Down-regulated or lower (4):
CNOT4, ARID3B, RRN3, DUSP3
